Organism: Homo sapiens
Source: Enrichr library LINCS L1000 Chem Pert
Set type: genes differentially expressed after treatment with a drug or compound
Resource: https://clue.io/

Up-regulated or higher (98):
- AAMDC (adipogenesis associated Mth938 domain containing)
- ANKRA2 (ankyrin repeat family A member 2)
- ANXA11 (annexin A11)
- APBB2 (amyloid beta precursor protein binding family B member 2)
- AQP1 (aquaporin 1 (Colton blood group))
- ARHGAP19 (Rho GTPase activating protein 19)
- ARHGAP28 (Rho GTPase activating protein 28)
- ARHGEF3 (Rho guanine nucleotide exchange factor 3)
- ARSD (arylsulfatase D)
- ASAP3 (ArfGAP with SH3 domain, ankyrin repeat and PH domain 3)
- ATP1A1 (ATPase Na+/K+ transporting subunit alpha 1)
- ATXN10 (ataxin 10)
- BBX (BBX high mobility group box domain containing)
- BCL2L10 (BCL2 like 10)
- BCLAF1 (BCL2 associated transcription factor 1)
- C2CD2L (C2CD2 like)
- C6orf47 (chromosome 6 open reading frame 47)
- CA12 (carbonic anhydrase 12)
- CACNG4 (calcium voltage-gated channel auxiliary subunit gamma 4)
- CASP1 (caspase 1)
- CCDC25 (coiled-coil domain containing 25)
- CCDC91 (coiled-coil domain containing 91)
- CCNC (cyclin C)
- CD244 (CD244 molecule)
- CDC40 (cell division cycle 40)
- CDK10 (cyclin dependent kinase 10)
- CDV3 (CDV3 homolog)
- CEP57 (centrosomal protein 57)
- CHP2 (calcineurin like EF-hand protein 2)
- CLDN7 (claudin 7)
- CMAS (cytidine monophosphate N-acetylneuraminic acid synthetase)
- CNPPD1 (cyclin Pas1/PHO80 domain containing 1)
- CORO1A (coronin 1A)
- CYLD (CYLD lysine 63 deubiquitinase)
- DDB1 (damage specific DNA binding protein 1)
- DOCK9 (dedicator of cytokinesis 9)
- DR1 (down-regulator of transcription 1)
- DTNA (dystrobrevin alpha)
- ECEL1 (endothelin converting enzyme like 1)
- EFEMP2 (EGF-like fibulin extracellular matrix protein 2)
- FBXL12 (F-box and leucine rich repeat protein 12)
- FGFR3 (fibroblast growth factor receptor 3)
- FOXM1 (forkhead box M1)
- FPR2 (formyl peptide receptor 2)
- GGCX (gamma-glutamyl carboxylase)
- HADH (hydroxyacyl-CoA dehydrogenase)
- HAVCR1 (hepatitis A virus cellular receptor 1)
- HIC2 (HIC ZBTB transcriptional repressor 2)
- HLF (HLF transcription factor, PAR bZIP family member)
- HSPG2 (heparan sulfate proteoglycan 2)
- HUNK (hormonally up-regulated Neu-associated kinase)
- HUS1 (HUS1 checkpoint clamp component)
- ID2 (inhibitor of DNA binding 2)
- IER3IP1 (immediate early response 3 interacting protein 1)
- IFNGR1 (interferon gamma receptor 1)
- IFT81 (intraflagellar transport 81)
- IGHM (immunoglobulin heavy constant mu)
- IL12A (interleukin 12A)
- IL17RB (interleukin 17 receptor B)
- IL27RA (interleukin 27 receptor subunit alpha)
- INHBE (inhibin subunit beta E)
- ITGB4 (integrin subunit beta 4)
- KCND3 (potassium voltage-gated channel subfamily D member 3)
- KCNK7 (potassium two pore domain channel subfamily K member 7)
- LAMA2 (laminin subunit alpha 2)
- LAP3 (leucine aminopeptidase 3)
- LDB3 (LIM domain binding 3)
- LHCGR (luteinizing hormone/choriogonadotropin receptor)
- MPP3 (MAGUK p55 scaffold protein 3)
- MVB12B (multivesicular body subunit 12B)
- NAP1L1 (nucleosome assembly protein 1 like 1)
- NOP14-AS1 (NOP14 antisense RNA 1)
- NPRL3 (NPR3 like, GATOR1 complex subunit)
- OSBPL7 (oxysterol binding protein like 7)
- PGRMC1 (progesterone receptor membrane component 1)
- PPP1CC (protein phosphatase 1 catalytic subunit gamma)
- PPP2R5D (protein phosphatase 2 regulatory subunit B'delta)
- PRUNE1 (prune exopolyphosphatase 1)
- PRX (periaxin)
- PTMA (prothymosin alpha)
- PTPRJ (protein tyrosine phosphatase receptor type J)
- RAD50 (RAD50 double strand break repair protein)
- RAP1GAP (RAP1 GTPase activating protein)
- RELB (RELB proto-oncogene, NF-kB subunit)
- RREB1 (ras responsive element binding protein 1)
- SLC5A6 (solute carrier family 5 member 6)
- SOS2 (SOS Ras/Rho guanine nucleotide exchange factor 2)
- TAX1BP1 (Tax1 binding protein 1)
- TBC1D1 (TBC1 domain family member 1)
- TG (thyroglobulin)
- UTP14A (UTP14A small subunit processome component)
- WSB1 (WD repeat and SOCS box containing 1)
- XBP1 (X-box binding protein 1)
- ZNF10 (zinc finger protein 10)
- ZNF148 (zinc finger protein 148)
- ZNF821 (zinc finger protein 821)
- ZNF83 (zinc finger protein 83)
- ZNF862 (zinc finger protein 862)

Down-regulated or lower (71):
SQOR, PTK2B, CST5, BAHD1, IGFBP1, MAP4K4, PLA2G15, GGA2, APPBP2, HOXD10, ATXN7L1, UBE2J1, ARHGEF7, HTR2C, EP300, BLNK, AGGF1, TRIM2, CNOT4, DPP4, JMJD6, CACNB1, ARHGAP25, DHRS2, DOCK6,
B3GALT1, CUL9, BABAM2, DIAPH1, USP14, CHEK2, PTGER4, NGRN, PHKG2, HESX1, AGK, CLN3, PRB1, CACNA1I, RFX5, ETV5, SSBP2, DEXI, RECK, CES1P1, STAT3, GNG11, ACTL7A, CACNA1S, NRAS,
EGFR, GPR18, ARTN, DAXX, PGM1, ZNF586, MSH6, BHLHE40, BLOC1S1, CD81, EED, CASKIN2, PCM1, CTSD, ATAD2, DAP, ANKRD12, ASGR2, COPB2, BMP8A, GGTLC2

Set: CPC006 A549 24H-salermide-120.0
